Gene list: Panobinostat_SW 1271
Species: Homo sapiens
Database: Harmonizome dataset Tahoe Therapeutics Tahoe 100M Perturbation Atlas
Description: Panobinostat perturbation in SW 1271 cell line (Tahoe Therapeutics)
Set type: drug perturbation
Association: gene-drug perturbation associations by differential expression of gene following drug perturbation
Measurement: gene expression by RNA-seq

Increased expression (100):
MYH9, PALM2AKAP2, TRIO, TXNRD1, AKAP12, KIAA1958, ANLN, NONO, NCAPD2, HSP90AA1, MKI67, SMYD3, IGF1R, DYNC1H1, CRIM1, EFNA5, HNRNPA2B1, NR6A1, CALU, SDK1, DST, RAD50, KIAA1328, TOP2A, H1-4,
DIAPH3, CD44, RORA, CLTC, CDK6, SMC4, HNRNPU, PLEKHA5, DYNC2H1, ZNF670, MACF1, ARHGEF12, SET, RANBP17, ABL1, FBXL7, TFDP2, UACA, TMEM245, EEF2, PHF3, CNKSR3, IQGAP1, UBR4, XRN2,
NSD2, HSP90AB1, IGF2R, SLC35F3, GOLGA4, IGF2BP2, HSPD1, NUMA1, G3BP1, MSN, ARL15, SYNE2, H1-2, TEAD1, AMOTL1, ITGA6, CNOT6, FANCI, MBNL2, INCENP, CAPRIN1, PHC2, NCAPD3, MNAT1, DOCK9,
CENPF, ANKRD28, TSPAN5, TBC1D5, MPP2, RBFOX2, NCAM1, ELL2, RHOBTB3, CEP250, DSCAM, CHD7, RRBP1, PSME4, SPECC1, ETS1, CKAP5, FSCN1, ZEB1, ASPM, PRKDC, EPAS1, HERC1, DDX46, ADGRG6

Decreased expression (100):
GAPDH, TPT1, PTMA, TMSB10, VIM, IGFBP3, RBM39, ZC3HAV1, RPLP1, LDHA, GNAS, FTH1, RPL35A, HSPA5, PHLDB2, POTEF, ERO1A, ZSWIM6, IMMP2L, ENO2, POLR2A, MT2A, OASL, RPS8, PLOD2,
N4BP2L2, INTS6, RPL36, EGR1, HNRNPC, HMGA2, PNISR, IER3, RPL23, RPL31, LOC102724023, TRA2A, SIPA1L3, SCFD1, ASH1L, RPL37, SQSTM1, SH3KBP1, EIF2S2, WAC, NDRG1, NT5E, PNRC1, GBE1, S100A9,
NF1, BPTF, IFITM3, PARD3, BTBD9, S100A10, IFIT2, DDX60, FTL, HNRNPH1, CNOT2, MKLN1, BRAF, RPS13, CD55, HILPDA, IFIT3, RPS17, ENO1, RSRC2, RPS6, MYOF, RALY, AGAP1, MARCKS,
EIF1, PTK2, SLC25A37, RAB7A, RPL34, ANKRD12, RPS15, RBPJ, TBL1XR1, ZNF638, RPS23, NPEPPS, ANXA2, MBD5, B2M, RPL27A, NAMPT, HLA-B, ABTB2, RAB1A, NIPBL, RPS25, ARMH4, UBC, ATM
